Set: LJP005 A375 24H-foretinib-10
Species: Homo sapiens
Database: Enrichr library LINCS L1000 Chem Pert
Set type: genes differentially expressed after treatment with a drug or compound
Resource: https://clue.io/

Up-regulated or higher (97):
- ACKR3 (atypical chemokine receptor 3)
- ADM (adrenomedullin)
- AKAP8L (A-kinase anchoring protein 8 like)
- ASS1 (argininosuccinate synthase 1)
- ATF3 (activating transcription factor 3)
- BCL3 (BCL3 transcription coactivator)
- BCL6 (BCL6 transcription repressor)
- BEX4 (brain expressed X-linked 4)
- BTG2 (BTG anti-proliferation factor 2)
- CBLB (Cbl proto-oncogene B)
- CBS (cystathionine beta-synthase)
- CCL20 (C-C motif chemokine ligand 20)
- CD14 (CD14 molecule)
- CD163 (CD163 molecule)
- CDKN1A (cyclin dependent kinase inhibitor 1A)
- CFB (complement factor B)
- CHI3L1 (chitinase 3 like 1)
- CHI3L2 (chitinase 3 like 2)
- CLEC7A (C-type lectin domain containing 7A)
- CRABP2 (cellular retinoic acid binding protein 2)
- CRYAB (crystallin alpha B)
- CXCL10 (C-X-C motif chemokine ligand 10)
- DDIT3 (DNA damage inducible transcript 3)
- DENND1B (DENN domain containing 1B)
- DNAJB2 (DnaJ heat shock protein family (Hsp40) member B2)
- DNAJB9 (DnaJ heat shock protein family (Hsp40) member B9)
- DOK5 (docking protein 5)
- EFNA1 (ephrin A1)
- EPHX1 (epoxide hydrolase 1)
- ESR1 (estrogen receptor 1)
- FCGBP (Fc gamma binding protein)
- FGG (fibrinogen gamma chain)
- FTH1 (ferritin heavy chain 1)
- FZD5 (frizzled class receptor 5)
- GAS1 (growth arrest specific 1)
- GBP2 (guanylate binding protein 2)
- GJA1 (gap junction protein alpha 1)
- GPNMB (glycoprotein nmb)
- H2AC6 (H2A clustered histone 6)
- HERPUD1 (homocysteine inducible ER protein with ubiquitin like domain 1)
- HMOX1 (heme oxygenase 1)
- HSPB8 (heat shock protein family B (small) member 8)
- ICAM1 (intercellular adhesion molecule 1)
- IER5 (immediate early response 5)
- IFI6 (interferon alpha inducible protein 6)
- IFRD1 (interferon related developmental regulator 1)
- IGL (immunoglobulin lambda locus)
- INSIG1 (insulin induced gene 1)
- KCNJ2 (potassium inwardly rectifying channel subfamily J member 2)
- KLHL24 (kelch like family member 24)
- KLK11 (kallikrein related peptidase 11)
- LY96 (lymphocyte antigen 96)
- MAFB (MAF bZIP transcription factor B)
- MAOB (monoamine oxidase B)
- MATN2 (matrilin 2)
- MTMR11 (myotubularin related protein 11)
- MTSS1 (MTSS I-BAR domain containing 1)
- MXI1 (MAX interactor 1, dimerization protein)
- N4BP2L2 (NEDD4 binding protein 2 like 2)
- NAV2 (neuron navigator 2)
- NEAT1 (nuclear paraspeckle assembly transcript 1)
- NEU1 (neuraminidase 1)
- NFIL3 (nuclear factor, interleukin 3 regulated)
- NFKBIA (NFKB inhibitor alpha)
- NUPR1 (nuclear protein 1, transcriptional regulator)
- OPTN (optineurin)
- P2RX4 (purinergic receptor P2X 4)
- PAPSS2 (3'-phosphoadenosine 5'-phosphosulfate synthase 2)
- PEG10 (paternally expressed 10)
- PEG3 (paternally expressed 3)
- PIM1 (Pim-1 proto-oncogene, serine/threonine kinase)
- PNRC1 (proline rich nuclear receptor coactivator 1)
- PRUNE2 (prune homolog 2 with BCH domain)
- PTN (pleiotrophin)
- RELB (RELB proto-oncogene, NF-kB subunit)
- RGCC (regulator of cell cycle)
- RRAGC (Ras related GTP binding C)
- RSRP1 (arginine and serine rich protein 1)
- SCGB1D2 (secretoglobin family 1D member 2)
- SELENBP1 (selenium binding protein 1)
- SLC6A8 (solute carrier family 6 member 8)
- SLC7A7 (solute carrier family 7 member 7)
- SOD2 (superoxide dismutase 2)
- SPP1 (secreted phosphoprotein 1)
- SQLE (squalene epoxidase)
- ST6GALNAC2 (ST6 N-acetylgalactosaminide alpha-2,6-sialyltransferase 2)
- TMT1A (thiol methyltransferase 1A)
- TNFAIP2 (TNF alpha induced protein 2)
- TNFAIP3 (TNF alpha induced protein 3)
- TPP1 (tripeptidyl peptidase 1)
- TRPS1 (transcriptional repressor GATA binding 1)
- TUBB2B (tubulin beta 2B class IIb)
- VAMP1 (vesicle associated membrane protein 1)
- VEGFA (vascular endothelial growth factor A)
- WIPI1 (WD repeat domain, phosphoinositide interacting 1)
- XIST (X inactive specific transcript)
- ZMAT3 (zinc finger matrin-type 3)

Down-regulated or lower (103):
- TGFBR2 (transforming growth factor beta receptor 2)
- DCBLD2 (discoidin, CUB and LCCL domain containing 2)
- ITGB5 (integrin subunit beta 5)
- KRT18 (keratin 18)
- RBM3 (RNA binding motif protein 3)
- ZWINT (ZW10 interacting kinetochore protein)
- IL13RA2 (interleukin 13 receptor subunit alpha 2)
- CSTA (cystatin A)
- COL4A1 (collagen type IV alpha 1 chain)
- LAMB1 (laminin subunit beta 1)
- PHLDA1 (pleckstrin homology like domain family A member 1)
- ASPH (aspartate beta-hydroxylase)
- VRK1 (VRK serine/threonine kinase 1)
- SPTBN1 (spectrin beta, non-erythrocytic 1)
- TIMP3 (TIMP metallopeptidase inhibitor 3)
- SPARC (secreted protein acidic and cysteine rich)
- ELK3 (ETS transcription factor ELK3)
- MELK (maternal embryonic leucine zipper kinase)
- SLC37A4 (solute carrier family 37 member 4)
- SRSF7 (serine and arginine rich splicing factor 7)
- YWHAB (tyrosine 3-monooxygenase/tryptophan 5-monooxygenase activation protein beta)
- SLC20A1 (solute carrier family 20 member 1)
- ANXA3 (annexin A3)
- HLA-DQB1 (major histocompatibility complex, class II, DQ beta 1)
- ETV1 (ETS variant transcription factor 1)
- STMN1 (stathmin 1)
- FOSL1 (FOS like 1, AP-1 transcription factor subunit)
- S100A2 (S100 calcium binding protein A2)
- PRSS23 (serine protease 23)
- SPTAN1 (spectrin alpha, non-erythrocytic 1)
- SFRP1 (secreted frizzled related protein 1)
- EPHA2 (EPH receptor A2)
- FHL1 (four and a half LIM domains 1)
- TRIP13 (thyroid hormone receptor interactor 13)
- DUSP6 (dual specificity phosphatase 6)
- ASF1B (anti-silencing function 1B histone chaperone)
- CSGALNACT1 (chondroitin sulfate N-acetylgalactosaminyltransferase 1)
- SMAGP (small cell adhesion glycoprotein)
- HMGB2 (high mobility group box 2)
- MAD2L1 (mitotic arrest deficient 2 like 1)
- PGC (progastricsin)
- CCNA2 (cyclin A2)
- TFAP2B (transcription factor AP-2 beta)
- MET (MET proto-oncogene, receptor tyrosine kinase)
- CDCA4 (cell division cycle associated 4)
- CCND1 (cyclin D1)
- WWTR1 (WW domain containing transcription regulator 1)
- ENC1 (ectodermal-neural cortex 1)
- TFDP1 (transcription factor Dp-1)
- INHBA (inhibin subunit beta A)
- TGFA (transforming growth factor alpha)
- DKK1 (dickkopf Wnt signaling pathway inhibitor 1)
- ACOT7 (acyl-CoA thioesterase 7)
- HMGA2 (high mobility group AT-hook 2)
- UBE2N (ubiquitin conjugating enzyme E2 N)
- TIAM1 (TIAM Rac1 associated GEF 1)
- RUVBL1 (RuvB like AAA ATPase 1)
- RRM2 (ribonucleotide reductase regulatory subunit M2)
- BRCA1 (BRCA1 DNA repair associated)
- XRCC5 (X-ray repair cross complementing 5)
- CTNNAL1 (catenin alpha like 1)
- TM4SF1 (transmembrane 4 L six family member 1)
- SRPX (sushi repeat containing protein X-linked)
- LAMC1 (laminin subunit gamma 1)
- IER3 (immediate early response 3)
- KRT7 (keratin 7)
- FABP5 (fatty acid binding protein 5)
- GOLM1 (golgi membrane protein 1)
- TGM2 (transglutaminase 2)
- SPRR1A (small proline rich protein 1A)
- PAICS (phosphoribosylaminoimidazole carboxylase and phosphoribosylaminoimidazolesuccinocarboxamide synthase)
- COL4A2 (collagen type IV alpha 2 chain)
- CD24 (CD24 molecule)
- GPRC5A (G protein-coupled receptor class C group 5 member A)
- DSP (desmoplakin)
- CDK1 (cyclin dependent kinase 1)
- SRSF3 (serine and arginine rich splicing factor 3)
- ALDH1A3 (aldehyde dehydrogenase 1 family member A3)
- ETV5 (ETS variant transcription factor 5)
- SPRY4 (sprouty RTK signaling antagonist 4)
- TSPAN8 (tetraspanin 8)
- MALL (mal, T cell differentiation protein like)
- SNRPG (small nuclear ribonucleoprotein polypeptide G)
- CDC42 (cell division cycle 42)
- S100A7 (S100 calcium binding protein A7)
- ITGA6 (integrin subunit alpha 6)
- RFC2 (replication factor C subunit 2)
- JPT1 (Jupiter microtubule associated homolog 1)
- CENPU (centromere protein U)
- IGFBP3 (insulin like growth factor binding protein 3)
- MYBL2 (MYB proto-oncogene like 2)
- CBFB (core-binding factor subunit beta)
- CD320 (CD320 molecule)
- AXL (AXL receptor tyrosine kinase)
- PLAT (plasminogen activator, tissue type)
- F2RL1 (F2R like trypsin receptor 1)
- DUSP4 (dual specificity phosphatase 4)
- MYCBP (MYC binding protein)
- MYO10 (myosin X)
- SKIC8 (SKI8 subunit of superkiller complex)
- CEMIP2 (cell migration inducing hyaluronidase 2)
- DTL (denticleless E3 ubiquitin protein ligase adapter)
- SFN (stratifin)
